6hr terbinafine
Rattus norvegicus, Enrichr library TG GATES 2020

Set type: genes differentially expressed in rat or human cells and tissues after a compound
Resource: https://toxico.nibiohn.go.jp/english/

Genes (127):
- Tsku (tsukushi, small leucine rich proteoglycan)
- Mdh1 (malate dehydrogenase 1)
- Homer1 (homer scaffold protein 1)
- Lgals3 (galectin 3)
- Itga6 (integrin subunit alpha 6)
- Msmo1 (methylsterol monooxygenase 1)
- Abcb9 (ATP binding cassette subfamily B member 9)
- Hsdl2 (hydroxysteroid dehydrogenase like 2)
- Trit1 (tRNA isopentenyltransferase 1)
- Cpt2 (carnitine palmitoyltransferase 2)
- Sparcl1 (SPARC like 1)
- Mfsd2a (MFSD2 lysolipid transporter A, lysophospholipid)
- Wsb1 (WD repeat and SOCS box-containing 1)
- Crot (carnitine O-octanoyltransferase)
- Exosc3 (exosome component 3)
- Riox1 (ribosomal oxygenase 1)
- Cxcl9 (C-X-C motif chemokine ligand 9)
- Whamm (WASP homolog associated with actin, golgi membranes and microtubules)
- Kiaa0232 (KIAA0232 homolog)
- Dido1 (death inducer-obliterator 1)
- Corin (corin, serine peptidase)
- Eci1 (enoyl-CoA delta isomerase 1)
- Rgs4 (regulator of G-protein signaling 4)
- Micu2 (mitochondrial calcium uptake 2)
- Xiap (X-linked inhibitor of apoptosis)
- Slc22a5 (solute carrier family 22 member 5)
- Ppp2r2d (protein phosphatase 2, regulatory subunit B, delta)
- Rhbdf1 (rhomboid 5 homolog 1)
- Nacc2 (NACC family member 2)
- Acot4 (acyl-CoA thioesterase 4)
- Fzd4 (frizzled class receptor 4)
- Colq (collagen like tail subunit of asymmetric acetylcholinesterase)
- Gck (glucokinase)
- Tead1 (TEA domain transcription factor 1)
- Rab30 (RAB30, member RAS oncogene family)
- Plin2 (perilipin 2)
- Nim1k (NIM1 serine/threonine protein kinase)
- Gabpa (GA binding protein transcription factor subunit alpha)
- Plekha3 (pleckstrin homology domain containing A3)
- Sqle (squalene epoxidase)
- Ppm1k (protein phosphatase, Mg2+/Mn2+ dependent, 1K)
- Cyp1a1 (cytochrome P450, family 1, subfamily a, polypeptide 1)
- Tnrc6b (trinucleotide repeat containing adaptor 6B)
- Cacna2d3 (calcium voltage-gated channel auxiliary subunit alpha2delta 3)
- Btbd9 (BTB domain containing 9)
- Zfp672 (zinc finger protein 672)
- Mcrip2 (MAPK regulated co-repressor interacting protein 2)
- Abca1 (ATP binding cassette subfamily A member 1)
- Rbfox2 (RNA binding fox-1 homolog 2)
- Pex11a (peroxisomal biogenesis factor 11 alpha)
- Idi1 (isopentenyl-diphosphate delta isomerase 1)
- Hes6 (hes family bHLH transcription factor 6)
- Nbn (nibrin)
- Adamts7 (ADAM metallopeptidase with thrombospondin type 1 motif, 7)
- Smc2 (structural maintenance of chromosomes 2)
- Acot2 (acyl-CoA thioesterase 2)
- Tp53i13 (tumor protein p53 inducible protein 13)
- CGCT
- Znrf3 (zinc and ring finger 3)
- Chn2 (chimerin 2)
- Bmp5 (bone morphogenetic protein 5)
- Pou6f1 (POU class 6 homeobox 1)
- LOC100912041 (uncharacterized LOC100912041)
- Gde1 (glycerophosphodiester phosphodiesterase 1)
- Myd88 (MYD88, innate immune signal transduction adaptor)
- Id4 (inhibitor of DNA binding 4)
- Sgce (sarcoglycan, epsilon)
- Mlycd (malonyl-CoA decarboxylase)
- Gadd45a (growth arrest and DNA-damage-inducible, alpha)
- Sorl1 (sortilin related receptor 1)
- Sfmbt2 (Scm-like with four mbt domains 2)
- Prss32 (protease, serine, 32)
- Ppcs (phosphopantothenoylcysteine synthetase)
- Lgalsl (galectin-like)
- Ech1 (enoyl-CoA hydratase 1)
- Rrs1 (regulator of ribosome synthesis 1)
- Crat (carnitine O-acetyltransferase)
- Angptl4 (angiopoietin-like 4)
- Adora2b (adenosine A2B receptor)
- Timm8a1 (translocase of inner mitochondrial membrane 8A1)
- Cyp4a1 (cytochrome P450, family 4, subfamily a, polypeptide 1)
- Sult2a6 (sulfotransferase family 2A, dehydroepiandrosterone (DHEA)-preferring, member 6)
- Slc25a42 (solute carrier family 25, member 42)
- Rapgef4 (Rap guanine nucleotide exchange factor 4)
- Dhcr7 (7-dehydrocholesterol reductase)
- LOC102549203 (uncharacterized LOC102549203)
- Creb3l3 (cAMP responsive element binding protein 3-like 3)
- Stra6l (STRA6-like)
- Fhip2a (FHF complex subunit HOOK interacting protein 2A)
- Peli2 (pellino E3 ubiquitin protein ligase family member 2)
- Prlr (prolactin receptor)
- Stk24 (serine/threonine kinase 24)
- Herc3 (HECT and RLD domain containing E3 ubiquitin protein ligase 3)
- LOC102546784
- Hes1 (hes family bHLH transcription factor 1)
- Zbtb20 (zinc finger and BTB domain containing 20)
- Foxp1 (forkhead box P1)
- Acot3 (acyl-CoA thioesterase 3)
- Tmem252 (transmembrane protein 252)
- Tbc1d9 (TBC1 domain family member 9)
- LOC102546992 (uncharacterized LOC102546992)
- Gadd45g (growth arrest and DNA-damage-inducible, gamma)
- Apol7a (apolipoprotein L7A)
- Ankrd44 (ankyrin repeat domain 44)
- Abhd15 (abhydrolase domain containing 15)
- Pcsk9 (proprotein convertase subtilisin/kexin type 9)
- Lss (lanosterol synthase)
- Arid1b (AT-rich interaction domain 1B)
- Hamp (hepcidin antimicrobial peptide)
- Map7d1 (MAP7 domain containing 1)
- Acot1 (acyl-CoA thioesterase 1)
- Rbpms (RNA binding protein, mRNA processing factor)
- Cxcl1 (C-X-C motif chemokine ligand 1)
- Cep250 (centrosomal protein 250)
- Tank (TRAF family member-associated NFKB activator)
- Me1 (malic enzyme 1)
- Edc3 (enhancer of mRNA decapping 3)
- Ifi27l2a (interferon, alpha-inducible protein 27 like 2A)
- Fitm2 (fat storage-inducing transmembrane protein 2)
- Tmem120a (transmembrane protein 120A)
- Cdh2 (cadherin 2)
- Trpm7 (transient receptor potential cation channel, subfamily M, member 7)
- Dao (D-amino-acid oxidase)
- Cited2 (Cbp/p300 interacting transactivator with ED-rich tail 2)
- Acat2 (acetyl-CoA acetyltransferase 2)
- Cd320 (CD320 molecule)
- Got1 (glutamic-oxaloacetic transaminase 1)
